# CPC012 MCF7 24H-t7765-10.0

Organism: Homo sapiens
Source: Enrichr library LINCS L1000 Chem Pert
Set type: genes differentially expressed after treatment with a drug or compound
Resource: https://clue.io/

Up-regulated or higher (123):
- SGF29 (SAGA complex associated factor 29)
- BBLN (bublin coiled coil protein)
- HDAC1 (histone deacetylase 1)
- ZWILCH (zwilch kinetochore protein)
- CCDC144A (coiled-coil domain containing 144A)
- OSER1 (oxidative stress responsive serine rich 1)
- PPIA (peptidylprolyl isomerase A)
- ADD3 (adducin 3)
- NOSIP (nitric oxide synthase interacting protein)
- RRP8 (ribosomal RNA processing 8)
- HCRTR2 (hypocretin receptor 2)
- RBM15B (RNA binding motif protein 15B)
- GID8 (GID complex subunit 8 homolog)
- CLN5 (CLN5 lysosomal BMP synthase)
- ABHD4 (abhydrolase domain containing 4, N-acyl phospholipase B)
- CNTN1 (contactin 1)
- C2CD5 (C2 calcium dependent domain containing 5)
- FRS3 (fibroblast growth factor receptor substrate 3)
- APBB2 (amyloid beta precursor protein binding family B member 2)
- GNAT1 (G protein subunit alpha transducin 1)
- ERAP1 (endoplasmic reticulum aminopeptidase 1)
- C5 (complement C5)
- WNT7A (Wnt family member 7A)
- ASRGL1 (asparaginase and isoaspartyl peptidase 1)
- ETHE1 (ETHE1 persulfide dioxygenase)
- EPN2 (epsin 2)
- SLC27A3 (solute carrier family 27 member 3)
- GJD2 (gap junction protein delta 2)
- ASB4 (ankyrin repeat and SOCS box containing 4)
- BMP7 (bone morphogenetic protein 7)
- EPAS1 (endothelial PAS domain protein 1)
- IARS1 (isoleucyl-tRNA synthetase 1)
- DAB2 (DAB adaptor protein 2)
- TCF12 (transcription factor 12)
- BLNK (B cell linker)
- ALDH3B1 (aldehyde dehydrogenase 3 family member B1)
- TRIM2 (tripartite motif containing 2)
- C1orf56 (chromosome 1 open reading frame 56)
- AP2S1 (adaptor related protein complex 2 subunit sigma 1)
- EI24 (EI24 autophagy associated transmembrane protein)
- ACSF2 (acyl-CoA synthetase family member 2)
- ARID5A (AT-rich interaction domain 5A)
- EPS8 (EGFR pathway substrate 8, signaling adaptor)
- FAM234B (family with sequence similarity 234 member B)
- GREM2 (gremlin 2, DAN family BMP antagonist)
- MAPKAPK5-AS1 (MAPKAPK5 antisense RNA 1)
- STX1A (syntaxin 1A)
- DNMT3L (DNA methyltransferase 3 like)
- CEP76 (centrosomal protein 76)
- CROCC (ciliary rootlet coiled-coil, rootletin)
- AMACR (alpha-methylacyl-CoA racemase)
- OTOF (otoferlin)
- ADH5 (alcohol dehydrogenase 5 (class III), chi polypeptide)
- CBLL1 (Cbl proto-oncogene like 1)
- CHST5 (carbohydrate sulfotransferase 5)
- APOB (apolipoprotein B)
- DNAJB4 (DnaJ heat shock protein family (Hsp40) member B4)
- C2CD2L (C2CD2 like)
- CAV2 (caveolin 2)
- FUS (FUS DNA/RNA binding protein)
- FBXL12 (F-box and leucine rich repeat protein 12)
- CRTAP (cartilage associated protein)
- IAPP (islet amyloid polypeptide)
- STK10 (serine/threonine kinase 10)
- MBNL1 (muscleblind like splicing regulator 1)
- PPARG (peroxisome proliferator activated receptor gamma)
- CASP1 (caspase 1)
- NFIL3 (nuclear factor, interleukin 3 regulated)
- PRKCI (protein kinase C iota)
- GTSE1 (G2 and S-phase expressed 1)
- RPA2 (replication protein A2)
- CYP2W1 (cytochrome P450 family 2 subfamily W member 1)
- PRKAG2 (protein kinase AMP-activated non-catalytic subunit gamma 2)
- RBMS1 (RNA binding motif single stranded interacting protein 1)
- TPM1 (tropomyosin 1)
- ABHD2 (abhydrolase domain containing 2, acylglycerol lipase)
- USP14 (ubiquitin specific peptidase 14)
- HESX1 (HESX homeobox 1)
- ITGA8 (integrin subunit alpha 8)
- DNAJB1 (DnaJ heat shock protein family (Hsp40) member B1)
- HSD17B11 (hydroxysteroid 17-beta dehydrogenase 11)
- ALMS1 (ALMS1 centrosome and basal body associated protein)
- CD40 (CD40 molecule)
- ENSA (endosulfine alpha)
- ADCY2 (adenylate cyclase 2)
- GRID2 (glutamate ionotropic receptor delta type subunit 2)
- ACP1 (acid phosphatase 1)
- CORIN (corin, serine peptidase)
- CDHR1 (cadherin related family member 1)
- ZWINT (ZW10 interacting kinetochore protein)
- SNCA (synuclein alpha)
- DSE (dermatan sulfate epimerase)
- FOXF1 (forkhead box F1)
- BLOC1S1 (biogenesis of lysosomal organelles complex 1 subunit 1)
- TRIM13 (tripartite motif containing 13)
- CTRB2 (chymotrypsinogen B2)
- COL8A2 (collagen type VIII alpha 2 chain)
- GLRX (glutaredoxin)
- IL22RA1 (interleukin 22 receptor subunit alpha 1)
- LMO4 (LIM domain only 4)
- CYP2J2 (cytochrome P450 family 2 subfamily J member 2)
- IL16 (interleukin 16)
- AKR1C2 (aldo-keto reductase family 1 member C2)
- CACNG4 (calcium voltage-gated channel auxiliary subunit gamma 4)
- OAT (ornithine aminotransferase)
- PPP2R5D (protein phosphatase 2 regulatory subunit B'delta)
- CEP83 (centrosomal protein 83)
- CALM1 (calmodulin 1)
- COLGALT2 (collagen beta(1-O)galactosyltransferase 2)
- ADRA1A (adrenoceptor alpha 1A)
- QTGAL (queuosine-tRNA galactosyltransferase)
- CGGBP1 (CGG triplet repeat binding protein 1)
- ZBED8 (zinc finger BED-type containing 8)
- CCL25 (C-C motif chemokine ligand 25)
- MAU2 (MAU2 sister chromatid cohesion factor)
- UBQLN2 (ubiquilin 2)
- CZIB (CXXC motif containing zinc binding protein)
- ADAM10 (ADAM metallopeptidase domain 10)
- ENTPD1 (ectonucleoside triphosphate diphosphohydrolase 1)
- APEH (acylaminoacyl-peptide hydrolase)
- EHD1 (EH domain containing 1)
- HBEGF (heparin binding EGF like growth factor)
- ATP11B (ATPase phospholipid transporting 11B (putative))

Down-regulated or lower (74):
SATB1, ACTA1, KEAP1, FLJ11292, FXYD3, APOA1, COX5A, CPNE3, DHRS7B, CAPNS1, FUBP1, ADPRM, PRUNE1, ADAM5, CD86, ATP6V1D, ARL1, FOLH1, FKBP4, BEX4, AMH, ZC2HC1C, CLEC5A, ESRRA, GABRG2,
DUSP3, GML, FBXO5, STAT5B, BCL6, BABAM2, PAFAH1B3, PTPRC, JMJD6, GPX7, AMD1, APLNR, GRK3, ADGRE3, TSR3, ATP6V0A1, GNB3, SACK1E, ACTB, DR1, GFI1B, CES3, LAGE3, DBN1, BCAR3,
DRD1, ACTR5, FERMT2, TOR1A, FBRS, TIMM17B, TGFBR2, ATP8B4, LRRC41, MYL9, CNOT4, EED, DEGS1, DCAKD, DDX27, FRAT2, ATXN2, GUCY1A2, CREBL2, FUT2, BCL2, CENPA, DAXX, ANKLE2
